Experiment: PPARG OE MOUSE GSE2192 CREEDSID GENE 861 DOWN
Species: Mus musculus (genes given as human orthologs)
Database: ChEA3 benchmark signatures
Content: genes that go down after a single transcription factor is knocked out, knocked down or overexpressed (GEO study)

Genes (296):
ACADM, ADAM19, ADD1, AEBP1, AIMP1, AKAP12, ANXA4, ANXA6, AP3B1, AP3D1, AP3S1, APP, ARL1, ASAH1, ATG12, ATP6V1G1, ATRAID, B2M, BMI1, C12orf57, CALU, CAPZA2, CASK, CAVIN2, CBFB,
CBX6, CD99, CDC16, CDKN2C, CDO1, CLK1, CMTM3, CNN3, CNPY2, COL1A1, COL1A2, COL3A1, COL5A1, COL5A2, COPA, COPZ2, CORO1B, COX7A2L, CPE, CPNE3, CRTAP, CRYZ, CST3, CSTB, CTDSP2,
CTNNB1, CTPS2, CTSA, CTSD, CTSL, CXCL12, CYBA, CYP51A1, DCN, DDAH2, DDX17, DDX5, DLG1, DLK1, DNAAF10, DNAJA1, DNM1, EEF1A1, EEF1A2, EEF2, EIF1, EIF2A, EIF4A2, EMB, EPHB3,
ERGIC3, F3, FAM3C, FBLN2, FGFR1, FLOT1, FN1, FOXO3, FSTL1, FYRD1, FZD2, GAA, GABARAP, GABARAPL1, GAS1, GAS5, GHR, GLMP, GNAS, GNG10, GORASP2, GRINA, GRN, GSTM1, GSTM3,
GTF2I, H19, HK1, HNRNPH1, HSD17B11, ICE1, IDH1, IFI27, IFITM3, IGF1R, IGF2, IGFBP6, IGSF10, IL6ST, INPP5A, ITGB1, ITM2B, ITM2C, JUND, KDELR1, KDM3A, KMT2E, LAMP1, LAMP2, LAPTM4A,
LIMA1, LITAF, LOX, LPAR1, LPP, LRP1, LSP1, LUM, MACF1, MAGED1, MAN1B1, MAN2A1, MAP1LC3B, MARCHF6, MARCKS, MATN2, MBTPS1, MCFD2, MEG3, MMP14, MRFAP1, MT1A, MT2A, MTCH1, MYL12B,
NAGA, NAXE, NDFIP1, NDUFS2, NEDD4, NEK7, NFIB, NFIX, NID2, NISCH, NNT, NOP53, NPC2, NPDC1, NPM1, NPTN, NSA2, NUCB1, OGA, OGN, OSBPL5, OSMR, PABPC1, PCDHGA10, PCOLCE,
PDCD4, PDGFRA, PDPN, PIK3R2, PISD, PKD2, PLPP1, PLPP3, PMP22, PNP, PNRC1, POSTN, PPIB, PPIC, PPP2R5A, PRDX4, PRKACB, PRKAR1A, PRPF6, PRRX2, PSAP, PSD, PTGIS, PTN, PTTG1IP,
PTX3, RAB18, RAB34, RAB9A, RABAC1, RBMS2, RECK, RIN2, RMND5A, RNASE4, RNF11, RPL10, RPL10A, RPL13, RPL19, RPL21, RPL22, RPL23A, RPL28, RPL3, RPL41, RPL5, RPL6, RPL7A, RPLP0,
RPS15A, RPS19, RPS23, RPS24, RPS26, RPS28, RPS5, RPS6, RPS7, RRAGC, RRAS, RRBP1, RSRP1, SAR1A, SARAF, SAT1, SCP2, SEC61G, SEPTIN5, SERINC3, SFRP1, SFRP2, SGPP1, SH3D19, SIRT2,
SIX1, SLC12A2, SLC44A1, SMIM14, SMOC2, SNX9, SOX4, SPARC, SPRR1B, SPTAN1, SPTBN1, SQSTM1, SRSF5, STX4, SVIL, TAPBP, TBC1D1, THBS1, THBS2, TM7SF3, TMED3, TMED7, TOP1, TPM1, TPP1,
TPT1, TRIO, TSPAN31, TSPAN9, TWSG1, TXNDC5, TXNIP, UBB, UBC, UQCRH, USE1, VCAM1, VCAN, VEGFB, VEGFD, VKORC1, WBP1L, WLS, WSB1, XDH, ZFP36L1
